Clobetasol Embryonic stem cells 2hrs GSE63804
Mus musculus, Enrichr library RNA-Seq Disease Gene and Drug Signatures from GEO

Study: GSE63804
Set type: genes differentially expressed between conditions of a GEO RNA-seq study
Resource: http://www.ncbi.nlm.nih.gov/geo/

Up-regulated or higher (496):
Hnrnpk, Sipa1l2, Lamp1, Trim28, Hip1, Dhx9, Serinc5, Dst, Cnn3, Apobec3, Hspa5, Rsrp1, mt-Nd4, Aldoa, Eno1b, Cbx5, Rps8, Eif4b, Idh1, Eif3l, Abat, Srrm2, Atxn10, Srsf2, Usp54,
Sox6, Ctnna1, Traf4, Hnrnpd, Srsf3, Pkm, Itgb1, Eif3f, Atp1a1, Eif4g2, Spen, Morf4l1, Ddx17, Tpm1, Grik3, Myh9, Pcbp2, Hmgcr, Ank2, Rpl7, Hcfc1, Cspg4, Smoc1, Nbr1, Igfbp3,
Notch1, Rps18, Psat1, Zbtb16, Ddb1, Ubqln1, Sgk1, Prrc2b, Rps12, Slc25a23, Hipk2, Sptbn1, Hsd17b12, Olig1, Arhgap31, Pdha1, Acly, Gm15500, Tcf12, Spag9, Ralgps1, Cdk4, Pebp1, Copa, Lrrn1,
Flnb, Zhx3, Aacs, Amotl2, Uba52rt, Ipo9, Cct2, Tnpo1, Wdr1, Rpsa, Hadha, Gm10182, Cct5, Msn, Ddr1, Fermt2, Aplp2, Ubc, Glg1, Slc1a3, Per1, Lrp1, Hnrnph1, H3f3b, Spon1,
Hspd1, Ncam1, Plxnb2, Myh10, Dstn, Ddx39b, Psap, Kpnb1, Atp1a2, Cntn1, Acat2, Timp3, Actb, Pabpc1, Srebf2, Ptma, Kpna2rt, Glul, Fdft1, Nono, Huwe1, Stat3, Skp1, Ppp1cc, Smarca4,
Rab7, Rpl13, Arhgap21, Hnrnpc, mt-Nd1, Dennd5a, Caprin1, Rac1, Clcn6, Myo10, Dner, Ankrd11, Brd2, Ap2b1, Ptch1, Slc38a2, H3f3a, Astn1, Prdx1, Mprip, Fth1, Slc38a6, Ncan, mt-Co2, Rps27,
Phgdh, Dgkd, Mt2, Qki, Lpin1, Prkcq, Reep3, Celf1, Dync1h1, P4hb, Hnrnpm, Herc2, Rab2a, Fryl, Ankrd17, Sf3b3, Gng12, Olig2, Arhgap35, Pou3f3, Sparcl1, Galnt16, Luc7l, Fads1, Itm2b,
Sptan1, Ddah1, Calu, Prrc2a, Macf1, Rpl17, Ttyh1, Gm29216, Csnk1a1, Map4k4, Gm7536, Chd9, Wdfy3, Eef1a1, Rnf145, Plat, Tcf25, Thrap3, Eef1b2, Srsf5, Usp22, Notch2, Agrn, Atf4, Gapdh,
Ldlr, mt-Cytb, Tmsb10, Rpl24, Eif4a2, Tspan3, Ckb, Prpf8, Gnb1, Chst2, Bag6, Gdi2, Tnks, Khdrbs1, Cct8, Ssrp1, Eef2, Cltc, Fyn, Acsl3, Tnfrsf21, Ncald, Rps9, Uba1, Calm2,
Fus, Igfbp5, Xylt1, Peg3, Rps24, Trrap, Hnrnpl, Ncapd2, Srsf6, Nsdhl, Gpr17, Hnrnpu, Add1, Atp5f1c, Rps6-ps4, Rps4x, Calm1, Pcdhgc3, Dhcr7, Tuba1a, Hnrnpab, Eno1, Ubap2l, Klf13, Atp5f1b,
Etv5, Fat1, Psmd1, St13, Ddx5, Rps11, Rpl19, Smg7, Ubr4, Hnrnpa0, Actg1, Anapc1, Son, Tns3, Eif4g1, Tubb2b, Rpl6, Rnf10, Atp2a2, Anapc5, Tpm3, Cst3, Rhoa, Trio, Fkbp5,
Sall3, Map1a, Nucleolin, Anxa6, Ppp2ca, Rps10, Rpl3-ps1, Flna, Lamc1, Camsap2, Insig1, Hsd17b7, Bzw1, Ywhaz, Hsp90ab1, Gpi1, Polr2b, Pkd1, Clasp2, Canx, Fdps, Hnrnpa2b1, Gnai2, Zfp106, Hspa4,
Serpine2, Cpe, Dennd2a, Sh3bp4, Cyp51, Morf4l2, Arl6ip1, Rad23b, Rad21, Chd4, Zc3h7b, mt-Atp6, Ahcyl1, Fads2, Cfl1, Ctdsp2, Parp1, Rpl10-ps3, Ptprs, Tuba1b, Pdlim5, Ivns1abp, Gm21092, Tpt1, Rpl4,
Ssr3, Ppia, Hnrnpa1, GM11518, Vcp, Vim, Sf3b2, Rab31, Nxf1, Ptn, Maged1, Calr, Rpl14, Rpl11, Cct7, Trip12, Acaca, Mapk8ip3, Tubb2a, Ywhae, Nedd4, Cs, Zcchc24, Sparc, Supt6,
Selenop, Sox10, Rtn3, Rps26, Tln1, Dhcr24, mt-Nd2, Prkar1a, Sf3b1, Zeb1, Nnat, Hnrnpdl, Lss, Ddx6, Sulf2, Vcan, Dag1, Hnrnpf, Sox4, Ctnnd1, Marcksl1, Hp1bp3, Syt11, Pdgfra, Baz1b,
Ipo5, Hdlbp, Ndrg2, Snrnp200, Rab6a, Hspa8, Eef1g, Cnot1, Serinc1, Coro1c, Zfp664, Idi1, Srebf1, Fasn, Lbh, Papss1, Noct, Map4, Prrc2c, Rps7-ps3, Pik3r1, Tnrc6b, Rps3a2, Aco2, Pfn2,
Aldoc, Tsc22d1, Nes, Phldb1, Tcp1, Clstn1, Cd81, Pea15a, Srgap2, Gm28661, Gfpt2, Gpm6a, Rpl7a, Rpl23a, Atp5f1a, Cox7a2l, Sdc3, Gpt2, Stard4, Nisch, Nopchap1, Setd5, Prdx6, Btf3, Tubb5,
Gm10123, Hmgb2, Gm15459, Atxn7l3b, Gpm6b, Tmbim6, Msmo1, Eif2s3x, Rpl23, Numa1, Wnk1, Ptgfrn, Kif1b, Ctnnb1, Copg1, Dip2b, Epb41, Mt1, Ybx1, Hnrnpul1, Elovl5, Set, Tnks2, Akap12, Myo5a,
Ndufv2, Acin1, Trpc4ap, Ewsr1, Ptprz1, Tkt, Gtf2i, Rpl10a, Spire1, Marcks, Hmgcs1, Pdia4, Rplp0, Pdia3, Ppp2r1a, Enc1, Ube2i, Hspa9, Bsg, Ap2m1, Sesn3, Bcan, Rpl13a, Naca, Mfsd2a,
Zfp740, Ubr2, Eif3c, Eif4a-ps4, Scd1, Rps25, Sqle, Cyfip1, Gnas, Mvd, Mat2a, Map2, Nell2, Dpysl3, Kif1a, Fam168b, Cap1, Dnmt1, Sox8, Etv1, Ywhaq

Down-regulated or lower (498):
Sacs, Rps21, Zfp593, Gm10036, Rad50, Cd82, Gm2026, Txn1, Kcnmb4, Ttc39b, Vps37a, Nipbl, B3gnt2, Rasl10b, Psmb10, Nkx2-2, Nudt16l1, Ndufv1, Smc2, Acaa2, H2ac18, Mtm1, Washc4, Ube2e2, Inafm1,
Rps12-ps3, Rps16, Fam241b, Drap1, Il11ra1, Trmt10c, Gm7336, Rlbp1, Tmco1, Cox6a1, Rpsa-ps10, Psenen-ps, Acvr2a, Gm21988, Triap1, Grip2, Sertad1, Lcorl, Pclaf, Abt1, Metrnl, Ggh, Aldh2, Pdcd5-ps, Mfap3l,
Alkbh4, Rps19, Pex11b, Btg3, Bmpr2, Dynll2, St6galnac4, Ppig, Id3, Galk1, Zfp748, Gm17132, Gm42715, Fyttd1, Mrpl27, Chchd2l2, Kcnn3, Nsg2, Scai, Ppm1m, Rpl8, Tmem267, B3gat3, Gm6565, Ro60,
Cndp2, Polr2l, Kpna2, Mief2, Yif1b, Chordc1, Calcrl, Zdhhc12, Gm7332, Uba6, Zfp938, Nr2f6, C77370, Klf16, Gm9843, Fam181b, Gm10146, Tnfrsf12a, Igsf9, GM21962, GM20388, Acbd5, Phpt1, Ormdl1, Mecr,
Supt4a, Zfp26, Matr3, 2310011J03Rik, Pou2f1, Ntmt1, Ranbp2, Ctxn1, Rce1, Ptpn4, Rpl22l1, Dmd, Zfp644, Cenpf, Iffo1, Ppp4r3b, Riox1, Tyw5, Trmt112, Zfp971, Pgls, Msto1, 5730455P16Rik, Furin, Ankrd12,
Rrp9, Slc5a3, Kctd15, St3gal4, Fabp7, Gm21769, Ptrh2, Eln, Pax6, BC029214, Arid4b, Thoc2, Resf1, Psmb5, Chml, Cep63, Tysnd1, Usb1, Litaf, Dync2i2, Phip, Rnf5, Ntaq1, Kcnip3, Mrm1,
Rhpn2, Gm10171, Ifi27, Trip11, Nsun5, Rpl10, Atrx, Galt, Zfp654, Rhoc, Arhgap5, Pyurf, Rif1, Slc35b2, Tmem150a, Gm20431, Hes5, Gm14305, Klhdc8b, Gpatch3, Atp5mj, Zfp933, G2e3, Kctd13, Dmxl1,
Ndufa12, Fzd9, Pycr2, Gm20775, Gm19426, Zfp942, Fzd3, Arl16, Cox16, Wnt7a, Trp53rka, Cebpzos, Rpl27, Ifitm3, Cep57, Strbp, Esd, Gm2974, C1galt1, Malsu1, Tram1l1, Amdhd2, Metrn, Mgmt, Timm17b,
Polr2f, Inka2, Mcat, Amer2, Tmem219, Cdc42ep1, Purg, Mif, Mrpl14, Gm13889, Cyb5rl, Ddias, Taf9b, Ccs, Hbegf, Tigd5, Vps37d, H2bc27, Itpripl1, mt-Co1, Gsto1, Rpl27-ps3, Gm12070, Spsb3, GM15662,
Uba52, Pcm1, Prrg1, Erbin, Katnal2, Tmem161a, Tagln, Ece2, Fam185a, Gdf1, Mdfi, Dnm1l, Rps14, Abhd8, Gm12191, Gm5884, Bpgm, Rora, Zfp760, Rb1cc1, Vkorc1, Atp5me, 2610021A01Rik, Dzip3, Rplp1,
Tspan4, Pcdhga8, Commd7, Smc3, Sema3a, Hras, Mysm1, Mfsd12, Zbtb41, Atp5mc2, Nsmce1, Bri3, Ddah2, Creb5, Pop7, Fau, Aph1a, Dhx36, Slain1, Fxyd6, Rps28, Zfp946, Gm21596, Bok, Oaz1,
Itfg2, Gm10709, Rpl31, Bcl2, Rpl18, H2aj, Fgfrl1, Rps2-ps6, Gm12918, Rnf26, Sorbs3, Rpl34-ps1, Cd63, Pakap, Romo1, Gin1, Sh3bgrl, Zfp867, Cadm4, Ajuba, Tsga10, Tmem35a, Itgb1bp1, mt-Nd3, Tma7,
Mef2c, Tigar, Trub2, Cxcr4, Tmem38b, Nit2, Gm12481, Ythdc2, Gm14494, Gm14303, Cox7c, Dbndd2, Gipc1, Bloc1s3, Zfp764l1, Gm10762, Msrb1, Rnaseh2c, Ccn4, Loricrin, Akt1s1, Hmgn5, Esf1, Thoc1, Csf2ra,
Hycc2, Cd2ap, Gm28437, Rpl3, Zfp950, Gtpbp3, Gkap1, Nrp2, Cox8a, Gm2223, Gm45038, Frmd3, Rps27l, Gm11960, Gsx1, Bicd1, Aplf, Rims1, Zranb2, Uxt, Kctd12, Gm21981, Il17d, Pus1, Apeh,
Snrnp35, Fam181a, Rps2, Plekhj1, Hprt1, Cxxc4, Pde1b, Rnd2, Jrkl, Zfp40, Ftl1-ps1, Hr, Apln, Ccdc12, Ccdc88a, Kit, Zfp58, Ythdf3, Rara, Ccnh, Acss1, Cbx3-ps6, Gm26920, Alad, Ptrh1,
Mthfsl, Rps6, Gm6161, Rasa1, B3gnt5, Atp5mc3, Nemf, Pdzd8, Gm7666, Sall2, Trmt112-ps2, Trappc2l, Ten1, Zfp638, Ndufa11, Selenow, Tafa5, Hectd2, Rassf1, Tmed1, Use1, Cpne2, mt-Co3, Rpgrip1l, Fam174a,
Cul4b, Zfp945, Amd2, Rbm3, Arln, Rabac1, Gm4631, Gm6710, Rpa3, Tpr, Pstk, Tmub1, Atp5f1e, Ugt8a, Acads, Arl4c, Cntln, Cyren, Epha5, Hecw2, Hyal2, Acsl6, Prkg2, Rps3, Yme1l1,
Dera, Bche, Dcaf12l1, Slitrk2, Arap1, 1600012H06Rik, Usp34, Ahcy, Taf9, Lrrcc1, Zfp758, Fbxo7, Atp5f1d, Vps37b, Elmod2, Rpl34, Ndc80, Rpl39-ps1, Ssbp2, Nfatc2, Bola2, Engase, Cnbd2, Llph, Wrap73,
Nanp, Tmem256, Ly6h, Ttll1, Acvr1, Rpl15-ps6, Appl1, Chrna7, Fgl2, Eif6, Gm45140, Zfc3h1, Ss18l2, Ifrd2, Pam16, Cdh11, H2az1, N4bp2l2, Kcnip2, Pmf1, Crb2, Cep85l, Ndufb3, Alg10, Mybl1,
Dph2, Kansl1l, Cenpe, Mrpl33, Tmem242, Myl6b, Kbtbd11, Wdr4, Fh1, Tut4, Rev3l, Smc4, Tbc1d15, Brwd3, Zfp655, Casp6, Antkmt, RP23-179K7, Smdt1, Sptssa, Zbtb37, Hsd17b10, Ube3a
